Organism: Homo sapiens
Source: Harmonizome dataset LINCS L1000 CMAP Chemical Perturbation Consensus Signatures
Set type: small molecule perturbation
Association: gene-small molecule associations by differential expression of gene following small molecule perturbation
Measurement: gene expression by L1000 assay

Increased expression (123):
IL12B COQ9 MRPS34 UMPS FXN CCDC102B TRIP10 COA3 NOP16 GPATCH4 FADD MTNR1B EIF2B3 MGAT5 ALG8 SH3TC2 TASOR SBSPON TRPM2 CHRNB3 TMEM223 RFX7 DKK2 KNL1 APIP
TMEM177 JADE2 HIGD2A TOE1 PSMB5 PCBP4 SPAG7 KIF18B GNAT2 USH2A MRPS30 PPEF2 TNF HPS6 FAM86B1 LY6G5C DNAH2 MRPL22 COA4 QTGAL SFXN1 NSMAF BTG2 TNIP3 RARS1
CDC7 GBP1 SEMA7A MRPL9 EXOSC7 MTMR7 MRPL17 CBX5 DNAAF2 PTPN9 LENEP GSTCD CLEC4E FAM135A E2F4 ARL4C GRM8 NOL10 MRPL46 MAP3K20 KAT2A NAE1 GEMIN4 PSG1 CST5
FASTKD2 TRIM10 SLC6A3 APOBEC3C DDX23 GABRA4 NOL11 KDM8 CEP295 DHX30 OXLD1 TRIM14 H3-4 PSMB8 SPO11 ZBTB20 PAAF1 FASTKD1 TSEN2 ZNF76 SPDL1 DHX35 NRL TNR COX10
MYL6B CIAPIN1 RARS2 PALB2 DPPA4 DDR1 EXOSC2 ZMYM3 MRPL58 TPI1 CYP2B6 ABCC6 PITPNM3 IPO9 PMF1 ZNF81 TMED1 DAB1 MMACHC CD96 ZNF141 HARS1 SNORA21

Decreased expression (186):
DDIT4 HMGCR MSMO1 TSC22D3 HERPUD1 IDI1 CYP51A1 KIAA0513 ASNS HSD17B7 INSIG1 RAD9A NDEL1 GARS1 PSAT1 UGDH CTH ACSL3 OSBPL2 ATG2A HMGCS1 NFIL3 DNAJB1 HYOU1 FDFT1
MAP1LC3B CEBPB HSPA5 RMND5A COQ8A TUFT1 MVD GATA6 DHCR7 SREBF2 PSAP SQLE ERG28 FDPS SC5D DNAJB4 EIF2AK3 SPCS3 PDIA3 IFRD1 TXNIP CRELD2 CHIC2 BCL10 GABARAPL1
KDELR2 KLF9 DNAJB9 STXBP1 LRIF1 TMEM97 SLC19A2 MANF GOT1 TIAM1 DUSP8 NSDHL SERP1 MBNL2 SLC31A1 HECA ING1 CREB3L2 ERP29 XBP1 CDKN1C HBP1 ULK1 NRBF2 DNAJC3
HSPA13 SARAF PCK2 MEF2A TRIB1 LSS HSP90B1 SLC1A4 PHYHIP KDM7A ERP44 CDK2AP2 SH3BP5 NDRG1 SDF2L1 RGS7 RGS2 BAG3 SEL1L BCL2L11 TMEM151B DPYSL2 BNIP3L CLCN3 HSPH1
PCSK1N OPN3 CDKN2D VRK3 CHAC1 IFT20 PDPK1 SLC7A5 MNT BHLHE40 P4HA2 OCRL MICB SLC3A2 RIMS3 TACC1 HPCAL4 NPC1 FAM3C PTPRN CLCN6 ATF4 TBC1D15 ABI1 SCRG1
TOB2 TPD52L2 ATP2B1 PHGDH SEC24D NADK LPIN1 PDIA6 GMPPA IDH1 DNAJB6 ULBP2 SPATA2L SLC7A8 TPPP FIP1L1 OSBP ARHGEF18 EIF1B BACH1 ZBTB43 ULBP1 CCNG2 SMPD3 SH3YL1
PSPH TMEM39A MEF2D LZTFL1 ERO1B BSN NUCB2 OAT KCTD5 CHCHD7 KCNG1 S100G SCPEP1 C2CD2L SUCO CARS1 AOC2 KCNK10 KIF3C SLC33A1 PLEKHM1 RPS6KA2 CSGALNACT2 MKNK2 ZNF394
DMTF1 JUND STIP1 PHTF2 DCAF11 BUD31 CAB39 HSD17B12 DUSP9 RAB11FIP1 C3orf52

Gene list: BRD-K99529078
